# Attributes Non-Canonical Integrin Ss3-Kras GSE86874 1

Organism: Homo sapiens
Source: Enrichr library RNAseq Automatic GEO Signatures Human
Set type: genes differentially expressed between conditions of a GEO RNA-seq study

Up-regulated or higher (250):
KCNQ3, PDE2A, HCN4, ETNPPL, ZNF529, CRYBG2, TLE4, ZNF804A, XK, SELL, CA13, EPHA6, HBE1, TMSB15A, CTTNBP2, PIK3AP1, SCN3A, ZNF28, DSEL, IGDCC4, TLL1, RP11-106M3.2, KRT222, MAGEB6, CDK14,
NUDT11, CCL26, FLG, NFASC, WIPF3, PARP8, FBXL21P, STYK1, PKIA, MED12L, F2RL2, TMEM200A, FAM184A, DCDC2, RBM11, AOC3, SEMA6B, SLC16A14, AHRR, PHACTR1, SCN2A, ZNF114, PCDHGA2, CFAP251, ABCB1,
FHL1, EMB, FAM110B, PPP1R14C, CARD11, NR5A2, BOLL, RAPGEF5, PCDHGB5, NPFFR2, ANKRD24, AC255361.1, HLA-DPA1, KLHL13, RP11-364B14.3, PPP4R4, ODAD2, WI2-1896O14.1, ADGRE2, LIPG, RGS22, WASF3, PRSS12, RP11-299H22.3, GDA,
OXGR1, ZNF772, LRCH2, HPCAL4, CYP2J2, HS6ST2, CALHM5, SYT14, CPA6, COL11A1, MCC, LYPD8, DOCK3, RCAN2, TMEM52B, AOC2, RIMS2, FGF11, KIF18BP1, KRTAP3-1, PAX2, CDH12, NTN1, SEMA3D, GPC4,
LRRC63, NPL, APOC1, ZCCHC12, CAPN6, PLAT, SDR42E1, SLC4A8, TBC1D30, LRP1B, ZNF813, ARHGAP44, RNF128, ZNF736, FAM13C, WIF1, IFI44L, CYP39A1, TMEM266, ANKRD34B, ENTPD1, NBEAP1, QRFPR, ZNF616, MSI1,
ZNF582, CCDC169, HYDIN, PPME1, SUGCT, ZNF568, CACNG7, DOCK8, PCDH7, PADI3, SNCA, KCTD12, COLGALT2, GSTM3P1, KCNJ8, TSPAN7, NEFL, ZNF790, GPR160, CRISPLD1, AC245100.1, ZNF829, GAD1, NRG4, ADAM22,
LANCL3, PALM2AKAP2, ELOVL4, JAM3, ATRNL1, PADI2, ZNF808, RADX, DYDC2, MFGE8, ACADL, GPR63, MYO5BP3, MRC1, CNTN5, SLITRK4, TINCR, IMPA1P1, KIF6, ANKFN1, GLUD2, DMD, PLEKHG4B, CACNA1B, ERC2,
LAMP3, RAB9B, TDRD9, ZNF883, PLIN4, UPK1B, CA2, JPH1, ARRDC4, NMUR2, ADAM23, IMPDH1P4, JAKMIP2, SAMD12, LRATD1, NELL2, L3MBTL4, ZNF542P, CRMP1, FAR2P2, XYLT1, STK26, MYPN, GPR87, CHST4,
DSC3, RBM20, MYO1D, ZNF345, ARL14EPL, NEFM, RNF212, FGF13, PURG, LRRN3, CDK15, ENPP5, MBNL3, EBI3, ZSCAN18, LAMA1, EPHA5, STXBP6, RAB40A, PTAFR, PAK3, RSPO3, CELF2, A1CF, KLB,
NLGN1, NUDT10, HMSD, MYH15, TRPC3, HAPLN3, MARK1, OLR1, HLA-B, KCNV1, CYCSP6, DPYSL5, SPEG, BCL2L2-PABPN1, KIF5C, ZNF404, CCDC160, STEAP1B, SLC16A9, CLTRN, FAM110C, SDC2, ZNF304, ZNF239, ATP6V0D2

Down-regulated or lower (250):
RYR1 SEMA3F ANKS4B LDLRAD4 PDGFA WWC3 TRPC6 SNAP25 ARHGAP26 EPS8L3 NPY4R BAAT HOXD10 MUC5B SLC16A3 AKR1C7P PRSS3 HTR2B AKR1B10 GABRA5 DCAF7 HHIP CXXC5 KRT19 GGT4P
SCARA5 CXCL5 BMP6 PGK1 MAGEA6 AKR1B15 S100P CIDEC PCSK9 ALX1 MEGF6 ZNF311 UGT1A6 PKDCC ANPEP WNT5A IRF7 AKR1C2 RIMKLA FAM43A SLC35F6 UGT1A7 AC007325.2 MYOM3 BCL11B
CRELD2 P4HA3 FOXL1 BPIFB1 SLC2A1 ECE1 FGFR2 LFNG C6orf62 FXYD2 TM4SF1 CYBRD1 PARP2 TNS1 RASSF7 CST1 NHERF2 GDPD5 ADAMTS15 EVA1B ALOX12P2 PDE1C LGR4 LGR6 VAMP8
FZD8 PPP3CA CES1 ITGB4 BAHCC1 IGFBP3 CD55 F2 LHX8 SUSD2 EDNRA TTC7A COL4A6 SLC8A1 FILIP1 KCTD14 DGKD MYL9 RBP4 KDM1A UNC13B CDA PCDHA13 TRPA1 LIMCH1
MSC APBB1IP TBC1D2 TGM2 TLE3 AC005336.4 NAGK SEMA4B TRPM2 C6orf132 SH3TC1 ARHGAP42 FST RBMS1 TIMP4 SLC14A1 NTRK3 SYNDIG1 ENTPD2 S100A10 CTSB CYP4F11 PTK7 LPAR1 GABRA3
FGFBP1 ATF6 TNS4 SAMD11 LAYN AMMECR1 NT5E ADGRL2 FBLN2 MORC4 WIPF1 BCAT2 ARMCX1 RAET1G PLOD2 LHFPL4 MT1A ANXA5 GREM1 SPDEF VPS51 MUC2 CAPG RAB42 SERPINE2
HK1 RASSF10 AGR2 ARHGEF35 KRT20 ANXA6 LPAR5 CA9 NNMT BRCC3 PITX1 CTSL IRS2 SHANK3 TFF1 FCGBP SECTM1 SQOR OSBPL10 IGFBP1 UGT1A9 SUN2 TNK1 TNFAIP8 LBH
FAM107B GFOD1 RP11-35N6.6 THBD PPP1R3C MUC5AC FAM20C SYT12 ARRB2 SERPINA3 SOX9 TM4SF4 CEACAM5 AKR1C1 ST6GAL2 COL5A1 CDKN2C HR CD70 PYCARD AKR1C3 PKIB LGALS3 CLDN2 HYAL1
MAIP1 CAMK2N1 RHBDL3 MYO15B RHBDL2 SMOX PMEPA1 CPLX2 FOXQ1 KLF5 RALBP1 IGFBP2 HOXD11 DERL3 RP11-512M8.5 CAVIN3 SYT13 EFEMP1 SLC52A3 NDRG1 P2RY6 EDAR PC TSPAN13 TOX2
MAOB NME3 FYB1 NPY4R2 GCHFR NPR3 CDH19 PDZK1IP1 HNF4A PCYT2 TGOLN2 SH3PXD2A NET1 G0S2 LRP11 MT1X ETS2 DPYSL3 C3orf80 PF4 NPAS2 AFAP1L1 MAGEA3 TBX18 RAET1E

Study: GSE86874
